# Ghrh KO mouse GSE51108 sample 2390

Organism: Mus musculus
Source: Enrichr library Gene Perturbations from GEO
Set type: genes differentially expressed after knockdown, knockout, mutation or overexpression of the named gene
Resource: http://www.ncbi.nlm.nih.gov/geo/

Up-regulated or higher (334):
1110059G02Rik, 1810019D21Rik, 1810053B23Rik, 2010003K11Rik, 4930529C04Rik, 4931408D14Rik, 9030619P08Rik, A930033H14Rik, A930036K24Rik, Abcb1a, Abcb1b, Abcc3, Abcc4, Abcd2, Acad12, Ackr3, Acot10, Acot11, Acot3, Acot9, Acyp2, Adamdec1, Adora1, Adrb2, Agxt2,
AI132709, Alas1, Aldh1b1, Ang, Apoc2, Aqp4, Arrdc3, Atp10d, Atp6v0d2, B230114P17Rik, B3galnt1, Bank1, Basp1, BC021614, BC023105, BC089597, BC094435, Bex1, Bhlhb9, Birc5, Btg2, C1qb, Camk2n2, Cap2, Card10,
Ccdc120, Ccdc3, Ccdc68, Ccl5, Ccl6, Ccl8, Ccn2, Ccnb2, Ccnd1, Ccr7, Cd1d2, Cd24a, Cd274, Cd300lb, Cd48, Cd52, Cd68, Cd74, Cd83, Cdpf1, Cela3b, Cenpq, Ces1g, Cfhr1, Chi3l1,
Ciart, Clec4a3, Clec4n, Clec7a, Col3a1, Col4a5, Col6a3, Coro1a, Crebrf, Crybg2, Crym, Csf2rb2, Ctcflos, Ctla2b, Ctse, Ctss, Cxcl1, Cxcl10, Cxcl9, Cyba, Cyp17a1, Cyp26b1, Cyp2a5, Cyp2b10, Cyp2b13,
Cyp2b9, Cyp2c37, Cyp2c38, Cyp2c39, Cyp39a1, Cyp4a10, Cyp4a14, Cyp4a31, Cyp4f16, D17H6S56E-5, D18ERTD232E, Dbp, Ddah1, Defb1, Depp1, Dio1, E030016H06Rik, Ear12, Egr1, Ehhadh, Elapor1, Ell3, Enc1, Enpp2, Fam174b,
Fam81a, Fcer1g, Fcgr3, Flvcr2, Fmo2, Fmo3, Fn3krp, Fndc10, Fos, Frmd4a, Fstl1, Fxyd5, Fyb1, Gadd45a, Gbe1, Gbp2, Gbp2b, Gbp8, Rgs16, Gm13363, Gm7072, Gpx3, Gsn, Gsta1, Gsta2,
Gstm3, Gstt3, H2-Aa, H2-Ab1, H2-DMa, H2-DMb1, H2-Ea, H2-Eb1, H3c14, H3c15, Hacd2, Hamp2, Hao2, Hexb, Hspa4l, Hycc1, Ifi204, Ifi27l2b, Igfbp1, Igfbp2, Igsf23, Il15, Il1rn, Irf8, Irs2,
Itgax, Itgb2, Jun, Kctd12, Klf10, Klf6, Krt20, Krt23, Lcn2, Ldlrad3, Lgals1, Lgals3, LHFP, Lilrb4a, LOC100038947, LOC102635290, LOC74457, Lpl, Lratd1, Lrrc8b, Lrtm2, Ltb, Maff, Map2k6, Megf9,
Mettl28, Mfsd2a, Mindy4, Mir1931, Mki67, Mmp12, Mogat1, Morc4, Ms4a6b, Ms4a6d, Mt1, Mt2, Mterf2, Mthfd1l, Mtmr11, Naip2, Nbdy, Nhlrc2, Nlrc5, Nmrk1, Nnmt, Noct, Nqo1, Ear2, Nr4a1,
Nrg4, Olig1, Orm2, Pam, Pamr1, Parp16, Pcp4l1, Pcsk4, Pctp, Pde6c, Pdk4, Per3, Pgm1, Pla2g7, Plaat3, Plce1, Pls1, Plscr2, Pparg, Ppargc1a, Ppl, Ppp1r3g, Prg4, Prom1, Rab30,
Rab34, Rai2, Rarb, Rbp1, Rcan2, Rdh16, Rdh9, Ren1, Rgs10, Rgs2, Rhbg, Rnf145, Rnf170, S100a11, S100a4, S100a6, S100a9, S100g, Saa1, Saa2, Saa3, Sbk1, Cd36, Scd2, Serpina3g,
Serpina6, Serpina7, Serpinb8, Serpinh1, Spp1, Sh2d4a, Slc10a2, Slc16a5, Slc16a7, Slc22a26, Slc22a27, Slc22a29, Slc5a1, Slc6a16, Slco1a4, Sox4, Spink1, Sprr1a, Sult1e1, Sult2a2, Sult3a1, Sybu, Tcea3, Tceal8, Tead2,
Ten1, Tenm3, Tgfbi, Tgtp1, Timp1, Tm6sf1, Tmem237, Tmem70, Tmem98, Tpm2, Trim24, Tspan13, Tstd1, Ttc38, Ttc39a, Tuba8, Tyrobp, Ubd, Ube2c, Ugt3a1, Upp2, Usp2, Vcam1, Vim, Vldlr,
Vnn1, Vnn3, Blm, Wee1, Wipf3, Xlr4c, Zfp1006, Zfp579, Zfp994

Down-regulated or lower (264):
1110006E14RIK, 2010315B03Rik, 2900042A17Rik, 2900064B18Rik, 4933411B09Rik, 4933438K21Rik, 5730414N17Rik, 5730507C01Rik, 9030419F21Rik, 9030622O22Rik, A130012E19Rik, AA408213, Abca8a, Ablim3, Adck5, Adh4, Adh6-ps1, Adipoq, AI594671, AI661453, Ajuba, Alas2, Amd1, Ampd2, Angptl8,
Ankrd9, Apol9b, Aprt, Arf5, Arfgap1, Arfgap3, Arhgap44, Arl2bp, Arsg, Asb2, Asns, Atp6v0e2, Avpr1a, B830012L14Rik, BC024137, BC029214, Bcl6, Bdnf, Bmal1, Bmyc, Bst2, C6, C8a, C8b, Ca9,
Cadm4, Cadps2, Capn8, Carmil1, Cd9, Cda, Cdcp1, Cdh1, Cela1, Celsr1, Ces3b, Chka, Cirbp, Cks1b, Creld2, Crygn, Csad, Csrp3, Ctnnbl1, Ctrb1, Cwf19l1, Cxcl13, Cyb561, Cyp2c23, Cyp2c54,
Cyp2c68, Cyp2d12, Cyp2d9, Cyp2g1, Cyp46a1, Cyp4a12a, Cyp4f14, Cyp7b1, Cyp8b1, D10Ertd709e, D16Ertd472e, D5Ertd505e, Dach2, Dapk1, Dct, Ddit4, Dkk4, Dmbt1, Dmrta1, Dpy19l3, E030030I06Rik, Egfr, Elobl, Elovl3, Enho,
Ero1b, Etnppl, F11, F2r, Fabp5, Fgl1, Ficd, Fmn2, Ftsj3, Ggact, Ghr, Gjb1, Gm14226, Gm2788, Gm3892, Gmppb, Gna14, Gnai1, Gpc1, Grm8, H1f8, H2-T24, H2ax, Hacl1, Haus4,
Hdhd3, Hectd2os, Helz2, Hes6, Hexd, Hsbp1l1, Hsd17b2, Hsd3b2, Hsd3b5, Hyou1, Ifi27, Ifit1, Igf1, Igfals, Iigp1, Inhbe, Irf5, Irf6, Irf7, Isg15, Isoc2b, Keg1, Krtap19-4, Kyat1, Lifr,
LOC100048884, Lratd2, Lrfn3, Ly6a, Ly6c1, Manf, Mapk15, Marco, Mbd3, Meg3, Mkx, Mn1, Mpp4, Muc17, Mup3, Mup4, Mvd, Myef2, Nagpa, Nat8, Nat8f5, Ncam2, Neb, Net1, Nme6,
Cnp, Npr2, Nrep, Nucb2, Nudt7, Oas1a, Oasl1, Obp2a, Olfml1, Omd, Onecut1, Id3, Paox, Paqr9, Pcdh1, Pdia6, Pdilt, Pik3r3, Plekhb1, Pnpla7, Ppp1r14a, Ppp1r3c, Prlr, Ptgds, Ptpn9,
Pttg1, Rassf5, Rec114, Reg1, Rian, Rnase2a, Rps4l, S1pr1, Scara5, Sdf2l1, Sdr42e1, Sdr9c7, Sel1l, Serpina11, Serpina3k, Serpina4-ps1, Serpina9, Serpine2, Shfl, Sigmar1, Simc1, Slc10a1, Slc16a6, Slc25a1, Slc30a10,
Slc35e3, Slco1a1, Slco2a1, Snord47, Sntg2, Sowahb, Spink4, Spsb4, Srd5a1, Srebf1, St3gal4, Stat2, Sult2a8, Sult5a1, Susd4, Syvn1, Tafa5, Tars1, Tedc2, Tmed9, Tmem19, Tnfaip8l1, Tssc4, Ttc39c, Tyw5,
Ubxn1, Ugt2b1, Ugt2b38, Wfdc2, Wfdc21, Wfs1, Zap70, Zbtb8a, Zfand4, Zfp445, Zfp707, Zfp9, Zfp979, Zfpm1

Study: GSE51108
